Mrna Knockdown Lncrna Cyrano GSE150421 1
Homo sapiens, Enrichr library RNAseq Automatic GEO Signatures Human

Study: GSE150421
Set type: genes differentially expressed between conditions of a GEO RNA-seq study

Up-regulated or higher (250):
ABCA1, ABCB7, ADAM9, ADGRV1, AHNAK, AKAP9, AKT3, AL513412.1, ALCAM, ANK3, ANKRD50, ANLN, ARGLU1, ARHGAP19, ARHGAP42, ARHGAP5, ARID2, ARMCX3, ASH1L, ASPM, ATM, ATP2B1, ATP2B4, ATR, ATRX,
BBS10, BBX, BCAT1, BDP1, BIRC6, BLTP1, BRWD1, BTAF1, BTBD3, C21orf91, C8orf88, CACNA2D1, CALU, CAMK2D, CCDC14, CCDC88A, CCNL1, CCNT1, CD164, CD46, CD59, CDH2, CENPF, CEP170, CEP290,
CFAP97, CHD9, CHIC1, CHML, CKAP5, CLDN12, CLK1, CMTM4, COPG2, CPLANE1, CREBRF, CRYBG3, CSDE1, CTNNB1, CUZD1, CYP26A1, DAZL, DDX17, DDX3X, DDX5, DDX60, DICER1, DMXL1, DMXL2, DNAH14,
DST, DYRK2, DZIP3, EDEM3, EFNB1, EIF3L, EIF4B, ELAPOR2, ELMOD2, EPHA4, EPHA7, EPM2AIP1, EPRS1, FERMT2, FIG4, FILIP1, FNBP1L, FNDC3A, FNIP1, FREM2, FUT8, FZD3, GATM, GJA1, GOLGA4,
GOLGB1, GPATCH2L, GREB1L, GRPR, GTF3C3, HECTD1, HEMK2, HLTF, HTATIP2, ID2, KCNT2, KIDINS220, KIF21A, KIT, KLHL9, KNL1, KTN1, LANCL1, LARP7, LBH, LCORL, LGR4, LIN28B, LMAN1, LPIN2,
LRP6, LUC7L3, LYSMD3, MAN1A2, MAN2A1, MAT2A, MBNL3, MED13, MED13L, MFAP1, MGA, MIB1, MLH3, MLLT3, MPDZ, MSI2, MYO9A, NBAS, NBEAL1, NEB, NEBL, NR1D2, OBI1, OGT, OSGIN2,
OTX2, PANX1, PAXBP1, PCDH18, PHF3, PHF6, PHIP, PIAS1, PLLP, PLS3, PNISR, PNN, POLQ, PPAT, PRDM5, PREPL, PRKG1, PRP4K, PRTG, PTAR1, PTPN4, PTPRZ1, PURA, PXYLP1, RALGPS2,
RANBP2, RBM12B, RC3H2, REV3L, RGPD8, RICTOR, ROR1, RP11-255H23.2, SACS, SEL1L, SELENOP, SESN3, SF3B1, SFRP1, SKIC3, SLC16A1, SLC25A36, SLC30A1, SLC39A6, SLC4A7, SLC5A3, SLCO1A2, SMCHD1, SNX13, SNX25,
SNX30, SOCS4, SOX11, STAG2, STON1, STX7, SUCLG2, TAOK1, TCF12, TEAD1, THBS1, TMEM106B, TMEM123, TNNT1, TOP2A, TPR, TRPM7, TTC14, TTC3, UBR1, UHRF2, USP34, UTRN, VIM, VPS13A,
VPS13B, VPS13C, VPS41, WDHD1, WDR41, XPO4, YOD1, ZBED6, ZBTB21, ZBTB41, ZC3H11A, ZFR, ZIC2, ZNF10, ZNF12, ZNF148, ZNF24, ZNF322, ZNF420, ZNF449, ZNF518B, ZNF585A, ZNF664, ZNF678, ZNF75D

Down-regulated or lower (250):
PPRC1, DHCR7, HROB, FOXK2, ATXN3, PHF12, PPP6R1, SLC7A8, PLCB2, IPO4, CHPF, GAL, GLIS2, GABRP, ZNF827, HK1, PPM1G, SMPD4, C6orf132, UBE2J2, PLTP, HNRNPM, TRIM14, FGD1, EPHB4,
FGFR4, PDZD4, TUBB4A, FASN, AP3D1, GRIN2D, PUF60, GATAD2A, AL513523.1, TUBG1, CALB1, NCOR2, RAD23A, TBC1D17, TCOF1, SF1, ISG20L2, SF3A1, HHLA1, ZCCHC14, DLGAP3, SREBF1, CBFA2T2, TAF6, CFL1,
VAMP2, MYBBP1A, ADISSP, FSCN1, CRLF1, DNMT3B, EIF3I, MARK2, WDR74, ZYX, ELOA, FBXL6, EEF2K, TWNK, PRKCSH, MLXIP, R3HDM4, CASKIN2, FAM157A, AL513523.2, ANKRD11, CYBC1, SMARCA4, NUDC, GRAMD1A,
SF3A2, RBPMS2, DPYSL4, NFATC2IP, LIMK1, KCNK6, RERE, SEZ6L2, SKI, TCF7L2, ENTREP3, TICRR, YLPM1, NHSL3, SEMA4B, PRR12, PACS1, PSMD3, RCC2, FKBP11, SLC25A1, JPT1, CHAF1A, MUC3A, MCAM,
SIN3B, PGM1, CTSD, SYT3, MAP1S, COASY, WNK2, SH3BP1, CIC, ATP13A1, LDLR, IGSF8, WDR5, CLN8, DTX2, GCDH, LARGE2, FAAP100, REXO1, TACC3, SALL4, PRKCG, NLRP12, PLOD3, FBRSL1,
NSUN2, NOVA2, TRIM28, SFRP2, CORO2A, KHSRP, RP11-168P6.2, DENND1A, PABPC1L, TUBB2B, FAM193A, L1CAM, IFITM3, FLVCR1, HSPA2, NACAD, RAB17, CNN2, CHP1, PRRC2A, ARHGDIA, CACNB1, RNF10, SEC16A, ATP1A3,
PKN1, PIF1, PRKD2, EIF5A, ZC3H3, NPIPB5, LRRK1, RNF26, RAVER1, PIM2, POM121, HNRNPL, MED25, SLC25A23, SRM, SLC31A1, CPNE1, DAXX, SORBS3, TP53, TAX1BP3, ABHD12B, UBE2G2, PMM2, RP11-206L10.2,
FAM222B, PRCC, NUCLEOLIN, TAPBP, MRTFA, TUFM, AAK1, FOXM1, IVD, ADAMTS16, GTPBP3, LRSAM1, TCTA, SPINT1, PKM, SLC44A3-AS1, EPN1, ETV4, USP22, CCNK, FAM124A, SCAF1, VASH2, SCGB3A2, ATCAY,
C13orf42, CCNF, DGKZ, CHERP, MGRN1, ACTB, TKT, CARM1, PCSK9, PLCB3, MTCH1, EIF3B, SART1, LSR, RAB3A, ELAVL1, RASL11B, SAV1, CHST8, EDC4, RPL39L, KIF1C, PELP1, TUBB2A, MYBL2,
CLDN6, KMT2B, RBM10, TROAP, STX1B, SHISA9, CNOT3, PLD3, RNF126, TRIML2, POM121C, CMIP, RDH13, ARHGEF1, PRR36, TENT5B, YTHDF1, CDIP1, PHC1, BRD4, TCF7L1, CC2D1A, ATXN2L, PIK3R2, BAG6
